CPC011 VCAP 24H-lofepramine-10.0
Homo sapiens, Enrichr library LINCS L1000 Chem Pert

Set type: genes differentially expressed after treatment with a drug or compound
Resource: https://clue.io/

Up-regulated or higher (38):
ADAMTS7, ADAMTS8, ADH5, AKR1C2, ATP6V1F, BAIAP2, BARX2, BHLHE40, CACNA1D, CCDC144A, CCR1, CFH, CORO1A, CTBP2, CYP2A7, DLG1, DPYSL4, FERMT2, GPR161, GTF2H3, HTR5A, IARS1, IL21R, INF2, LSM14A,
MARS1, ME2, MOG, NOSIP, NPRL3, NRXN2, PROS1, PTPRB, SIRT3, TBC1D1, TRAPPC6A, WASHC3, ZC3H7B

Down-regulated or lower (67):
- ABR (ABR activator of RhoGEF and GTPase)
- ACTB (actin beta)
- ACTN4 (actinin alpha 4)
- ADI1 (acireductone dioxygenase 1)
- ADM (adrenomedullin)
- ADRB2 (adrenoceptor beta 2)
- AGPAT4 (1-acylglycerol-3-phosphate O-acyltransferase 4)
- AKT1 (AKT serine/threonine kinase 1)
- ALDH18A1 (aldehyde dehydrogenase 18 family member A1)
- AMD1 (adenosylmethionine decarboxylase 1)
- ANKRD2 (ankyrin repeat domain 2)
- ARL1 (ARF like GTPase 1)
- ARMC8 (armadillo repeat containing 8)
- ATP2B2 (ATPase plasma membrane Ca2+ transporting 2)
- ATP5MJ (ATP synthase membrane subunit j)
- AURKA (aurora kinase A)
- BAD (BCL2 associated agonist of cell death)
- BCKDHB (branched chain keto acid dehydrogenase E1 subunit beta)
- C2CD2 (C2 calcium dependent domain containing 2)
- CCNH (cyclin H)
- CD47 (CD47 molecule)
- CD86 (CD86 molecule)
- CDC16 (cell division cycle 16)
- CDKL5 (cyclin dependent kinase like 5)
- CDKN2D (cyclin dependent kinase inhibitor 2D)
- CES3 (carboxylesterase 3)
- CHIC2 (cysteine rich hydrophobic domain 2)
- CIAO3 (cytosolic iron-sulfur assembly component 3)
- COA1 (cytochrome c oxidase assembly factor 1)
- CRYBB1 (crystallin beta B1)
- DDX17 (DEAD-box helicase 17)
- DEGS1 (delta 4-desaturase, sphingolipid 1)
- DHRS2 (dehydrogenase/reductase 2)
- DUSP3 (dual specificity phosphatase 3)
- EGFR (epidermal growth factor receptor)
- GABRG2 (gamma-aminobutyric acid type A receptor subunit gamma2)
- GATA3 (GATA binding protein 3)
- GBX1 (gastrulation brain homeobox 1)
- GNB3 (G protein subunit beta 3)
- GPATCH3 (G-patch domain containing 3)
- GRK3 (G protein-coupled receptor kinase 3)
- GTPBP4 (GTP binding protein 4)
- H2AC8 (H2A clustered histone 8)
- H2BC5 (H2B clustered histone 5)
- HNRNPC (heterogeneous nuclear ribonucleoprotein C)
- IL27RA (interleukin 27 receptor subunit alpha)
- KIFBP (kinesin family binding protein)
- LAGE3 (L antigen family member 3)
- LPGAT1 (lysophosphatidylglycerol acyltransferase 1)
- LSR (lipolysis stimulated lipoprotein receptor)
- MRPS2 (mitochondrial ribosomal protein S2)
- MYL9 (myosin light chain 9)
- NRAS (NRAS proto-oncogene, GTPase)
- OPLAH (5-oxoprolinase, ATP-hydrolysing)
- OXCT1 (3-oxoacid CoA-transferase 1)
- PSME2 (proteasome activator subunit 2)
- REEP5 (receptor accessory protein 5)
- RRP12 (ribosomal RNA processing 12 homolog)
- SASH3 (SAM and SH3 domain containing 3)
- SATB1 (SATB homeobox 1)
- SPTAN1 (spectrin alpha, non-erythrocytic 1)
- STAT5B (signal transducer and activator of transcription 5B)
- TGFBR2 (transforming growth factor beta receptor 2)
- TIMM17B (translocase of inner mitochondrial membrane 17B)
- TMCO1 (transmembrane and coiled-coil domains 1)
- TPD52L2 (TPD52 like 2)
- ZC2HC1C (zinc finger C2HC-type containing 1C)
